Organism: Homo sapiens
Source: Enrichr library LINCS L1000 Chem Pert
Set type: genes differentially expressed after treatment with a drug or compound
Resource: https://clue.io/

Up-regulated or higher (121):
AAGAB, ABCC6, ACO2, ACTL8, ACVR1B, ADAM11, ADCY2, ADH5, AGK, AGO2, AK5, AKAP13, ANK1, ANKRD12, APBA1, APBB2, APOF, ARIH1, ARNT2, ASGR1, ASRGL1, BAX, BCL10, BCL11A, C1orf116,
C2CD2L, C2CD5, C5, C6orf47, CAPRIN1, CASKIN2, CBLL1, CCL25, CCND2, CD81, CDH3, CDHR1, CDV3, CENPN, CEP76, CLDN15, CLN3, COL1A1, COL8A2, CPA4, CPD, CROCC, CTRB2, CYLD, CYP2W1,
DDX56, DICER1, DRD2, DSE, DYNC2LI1, DYNLT3, DYRK1B, EI24, ELP3, EMX1, EP300, EPB41L3, EPOR, ERAP1, ERLIN1, FAM149B1, FBXL12, FGA, FGF14, GABRB3, GAD2, GRID2, GYS1, H2BC4, HUS1,
IDUA, IL16, IL17RC, IMPDH1, INKA2, ITGA4, JPT2, JUN, KRT5, LAMB4, LAMC3, MAGOHB, MAIP1, MMP1, MNAT1, MVB12B, NR0B1, NR0B2, ODR4, OGT, OR7A5, PGGT1B, PLCE1, PLPBP, PLXND1,
PRKX, PTPN21, PTPRA, PYGL, PYY, RBM15B, SHB, SLC26A1, SMC1A, SNCA, SZRD1, TAF1A, TEX10, TMT1A, TRIB3, TRIM13, TRPM3, TUBB6, XBP1, XK, ZWINT

Down-regulated or lower (45):
- ACOT7 (acyl-CoA thioesterase 7)
- ACTB (actin beta)
- ACTR5 (actin related protein 5)
- ADCY9 (adenylate cyclase 9)
- ADO (2-aminoethanethiol dioxygenase)
- AP1M2 (adaptor related protein complex 1 subunit mu 2)
- APBB2 (amyloid beta precursor protein binding family B member 2)
- APOC4 (apolipoprotein C4)
- ARL1 (ARF like GTPase 1)
- ARL6IP1 (ARL6 interacting reticulophagy regulator 1)
- ARMH3 (armadillo like helical domain containing 3)
- ASGR2 (asialoglycoprotein receptor 2)
- ASH1L (ASH1 like histone lysine methyltransferase)
- ASIC2 (acid sensing ion channel subunit 2)
- ATP5MJ (ATP synthase membrane subunit j)
- ATP7A (ATPase copper transporting alpha)
- ATP8B2 (ATPase phospholipid transporting 8B2)
- BATF (basic leucine zipper ATF-like transcription factor)
- BRCA2 (BRCA2 DNA repair associated)
- CALM1 (calmodulin 1)
- CBX8 (chromobox 8)
- CCNH (cyclin H)
- CD320 (CD320 molecule)
- CDC16 (cell division cycle 16)
- CENPC (centromere protein C)
- CHRNA3 (cholinergic receptor nicotinic alpha 3 subunit)
- CYFIP1 (cytoplasmic FMR1 interacting protein 1)
- DAG1 (dystroglycan 1)
- DYRK3 (dual specificity tyrosine phosphorylation regulated kinase 3)
- ECPAS (Ecm29 proteasome adaptor and scaffold)
- EML3 (EMAP like 3)
- GALE (UDP-galactose-4-epimerase)
- IQSEC3 (IQ motif and Sec7 domain ArfGEF 3)
- LHX1 (LIM homeobox 1)
- LINC00588 (long independently transcribed non-coding RNA 588)
- MTERF3 (mitochondrial transcription termination factor 3)
- NCK2 (NCK adaptor protein 2)
- NTRK2 (neurotrophic receptor tyrosine kinase 2)
- OLFML2B (olfactomedin like 2B)
- P2RY2 (purinergic receptor P2Y2)
- PPIL2 (peptidylprolyl isomerase like 2)
- PTK2 (protein tyrosine kinase 2)
- PUS7L (pseudouridine synthase 7 like)
- RAB27A (RAB27A, member RAS oncogene family)
- SLC35F2 (solute carrier family 35 member F2)

Set: CPC006 PL21 6H-BRD-K10705233-40.0
